Set: AW-10-0667_0.01uM
Species: Homo sapiens
Database: Harmonizome dataset NIBR DRUG-seq U2OS MoA Box Gene Expression Profiles
Description: Dose=0.01uM, Clofibrate (Novartis, 2796)
Link: https://pubchem.ncbi.nlm.nih.gov/compound/2796
Set type: drug perturbation
Association: gene-drug perturbation associations by differential expression of gene following drug perturbation
Measurement: gene expression by RNA-seq

Increased expression (10):
- RPL36A-HNRNPH2 (RPL36A-HNRNPH2 readthrough)
- TIMM8B (translocase of inner mitochondrial membrane 8 homolog B)
- VAPA (VAMP associated protein A)
- RPS16 (ribosomal protein S16)
- RPL11 (ribosomal protein L11)
- NUDC (nuclear distribution C, dynein complex regulator)
- MRPL13 (mitochondrial ribosomal protein L13)
- ATP5F1E (ATP synthase F1 subunit epsilon)
- EEF1D (eukaryotic translation elongation factor 1 delta)
- SLC5A10 (solute carrier family 5 member 10)

Decreased expression (3):
QSOX2, GNS, THBS1
